Gene list: Allantoin_NCI-H2030
Species: Homo sapiens
Database: Harmonizome dataset Tahoe Therapeutics Tahoe 100M Perturbation Atlas
Description: Allantoin perturbation in NCI-H2030 cell line (Tahoe Therapeutics)
Set type: drug perturbation
Association: gene-drug perturbation associations by differential expression of gene following drug perturbation
Measurement: gene expression by RNA-seq

Increased expression (100):
- PM20D1 (peptidase M20 domain containing 1)
- FTH1 (ferritin heavy chain 1)
- GRAMD1B (GRAM domain containing 1B)
- MT2A (metallothionein 2A)
- PDE4D (phosphodiesterase 4D)
- EGR1 (early growth response 1)
- CYP24A1 (cytochrome P450 family 24 subfamily A member 1)
- MCL1 (MCL1 apoptosis regulator, BCL2 family member)
- SMOC1 (SPARC related modular calcium binding 1)
- TXNRD1 (thioredoxin reductase 1)
- WWOX (WW domain containing oxidoreductase)
- PITPNC1 (phosphatidylinositol transfer protein cytoplasmic 1)
- THSD4 (thrombospondin type 1 domain containing 4)
- CMIP (c-Maf inducing protein)
- KYNU (kynureninase)
- NR4A2 (nuclear receptor subfamily 4 group A member 2)
- PTP4A1 (protein tyrosine phosphatase 4A1)
- AKAP12 (A-kinase anchoring protein 12)
- LOC102724023 (glutamine amidotransferase class 1 domain containing 3B)
- LAMA5 (laminin subunit alpha 5)
- TMSB10 (thymosin beta 10)
- SLC38A2 (solute carrier family 38 member 2)
- BASP1 (brain abundant membrane attached signal protein 1)
- HDAC9 (histone deacetylase 9)
- VMP1 (vacuole membrane protein 1)
- PDE10A (phosphodiesterase 10A)
- PHLDA1 (pleckstrin homology like domain family A member 1)
- PHLDB2 (pleckstrin homology like domain family B member 2)
- AGO2 (argonaute RISC catalytic component 2)
- EEF2 (eukaryotic translation elongation factor 2)
- TM4SF1 (transmembrane 4 L six family member 1)
- HLA-A (major histocompatibility complex, class I, A)
- NRG1 (neuregulin 1)
- MT1X (metallothionein 1X)
- PDLIM5 (PDZ and LIM domain 5)
- SEMA3C (semaphorin 3C)
- SVIL (supervillin)
- POTEF (POTE ankyrin domain family member F)
- PKM (pyruvate kinase M1/2)
- RAD51B (RAD51 paralog B)
- BRD2 (bromodomain containing 2)
- ACTN1 (actinin alpha 1)
- SHANK2 (SH3 and multiple ankyrin repeat domains 2)
- NR4A1 (nuclear receptor subfamily 4 group A member 1)
- TPI1 (triosephosphate isomerase 1)
- FLNA (filamin A)
- TIMP1 (TIMP metallopeptidase inhibitor 1)
- HMOX1 (heme oxygenase 1)
- NTN4 (netrin 4)
- STC1 (stanniocalcin 1)
- OSMR (oncostatin M receptor)
- GLIS3 (GLIS family zinc finger 3)
- MTHFD2L (methylenetetrahydrofolate dehydrogenase (NADP+ dependent) 2 like)
- PRRC2A (proline rich coiled-coil 2A)
- ATXN1 (ataxin 1)
- RPTOR (regulatory associated protein of MTOR complex 1)
- TRAPPC9 (trafficking protein particle complex subunit 9)
- KLF6 (KLF transcription factor 6)
- SPIDR (scaffold protein involved in DNA repair)
- PLS3 (plastin 3)
- MAML3 (mastermind like transcriptional coactivator 3)
- IGF1R (insulin like growth factor 1 receptor)
- MCFD2 (multiple coagulation factor deficiency 2, ER cargo receptor complex subunit)
- PRKN (parkin RBR E3 ubiquitin protein ligase)
- IL6 (interleukin 6)
- HIVEP2 (HIVEP zinc finger 2)
- DOCK5 (dedicator of cytokinesis 5)
- EEF1G (eukaryotic translation elongation factor 1 gamma)
- MSN (moesin)
- IER2 (immediate early response 2)
- TBC1D8 (TBC1 domain family member 8)
- HSPA8 (heat shock protein family A (Hsp70) member 8)
- BMP6 (bone morphogenetic protein 6)
- CYP1B1 (cytochrome P450 family 1 subfamily B member 1)
- HMGA1 (high mobility group AT-hook 1)
- AGAP1 (ArfGAP with GTPase domain, ankyrin repeat and PH domain 1)
- PABPC1 (poly(A) binding protein cytoplasmic 1)
- UQCRB (ubiquinol-cytochrome c reductase binding protein)
- AXL (AXL receptor tyrosine kinase)
- PMEPA1 (prostate transmembrane protein, androgen induced 1)
- ANGPTL4 (angiopoietin like 4)
- RNF213 (ring finger protein 213)
- HNRNPA2B1 (heterogeneous nuclear ribonucleoprotein A2/B1)
- DOCK4 (dedicator of cytokinesis 4)
- RRM2 (ribonucleotide reductase regulatory subunit M2)
- GPATCH2L (G-patch domain containing 2 like)
- SFPQ (splicing factor proline and glutamine rich)
- RCOR1 (REST corepressor 1)
- NABP1 (nucleic acid binding protein 1)
- LOC112694756 (uncharaterized LOC112694756)
- MBNL1 (muscleblind like splicing regulator 1)
- PPP1R10 (protein phosphatase 1 regulatory subunit 10)
- EXOC6B (exocyst complex component 6B)
- KMT2D (lysine methyltransferase 2D)
- LGALS3BP (galectin 3 binding protein)
- ATF6 (activating transcription factor 6)
- FTL (ferritin light chain)
- ZNF277 (zinc finger protein 277)
- LDHA (lactate dehydrogenase A)
- SLC7A11 (solute carrier family 7 member 11)

Decreased expression (100):
ERO1A, GAPDH, VIM, HSPA5, HSP90B1, ACTG1, PTMA, PLOD2, FMNL2, COXFA4L3, IER3, EIF1, PDIA3, S100A10, ERBIN, TPT1, IGFBP3, RPL35A, CAVIN1, SAMD4A, IGF2, HNRNPU, KTN1, KDM3A, AHNAK,
S100A6, APP, RAB1A, MATR3, TPD52, RBM39, PYGL, UBR5, CFDP1, GOLGA4, MLLT10, YWHAZ, CALR, CANX, CALM2, TLK1, ZFAND3, PARD3, ANXA2, ZNF292, HSP90AA1, USP3, KIF5B, RPS24, CRIM1,
NPM1, TPM3, MAP4K5, RPS27A, SMURF2, FNBP1L, RPS25, PAWR, SOD2, RPS4Y1, MACF1, UGCG, CFLAR, KMT2E, GFPT1, ARHGEF28, PPIB, RPS6, S100A9, PUM2, SRGN, RBPJ, ARID4B, PPP2R2A, SLC38A1,
FUS, IQGAP1, ZFR, FBXO11, TPM4, TFPI2, GLG1, TRIO, RNF145, NAP1L1, HIF1A, SF3B2, TAX1BP1, RPS5, RPS15, SEPTIN7, VDAC1, NOP58, GNAS, GGNBP2, SHTN1, PDIA6, PPP1CB, HIBADH, CCT5
